Organism: Homo sapiens
Source: Harmonizome dataset LINCS L1000 CMAP Chemical Perturbation Consensus Signatures
Set type: small molecule perturbation
Association: gene-small molecule associations by differential expression of gene following small molecule perturbation
Measurement: gene expression by L1000 assay

Increased expression (200):
ACSM5, ZFAND5, CLIC3, RELA, CRLF1, TFE3, CDA, DESI1, EEF2, CLTB, IQGAP1, NKX2-1, RSU1, ANXA6, CHD7, LTA4H, ARMC6, PEA15, PLEK2, KCNQ3, UCP3, BRD3, COL4A2, MED17, FOXN1,
RAB35, SRCAP, ZC3H13, TSPAN32, COL4A1, LGR5, ADCY8, AGPAT1, TADA3, FXYD6, TMEM59L, WDR1, FNBP1, MBD3, NTN1, NUP98, FCHSD2, TNFRSF12A, RPL8, NFKBIL1, ELL2, ARSD, HNRNPUL2, ZNF574, CCDC88C,
SMAD7, PEX6, CERT1, CYBA, SNPH, CPAP, WAC, DEXI, UBAC1, KRT6A, COPA, RBM14, CAMSAP1, CAPN9, HMGA2, TBX4, LMNB2, AKT2, CDK9, CDC37, MYL9, CASR, CYP2A6, TET3, VCP,
KANK1, LLGL1, RRN3, PEX19, KIT, CEP55, RASA3, PAPPA2, TOP1, SPTLC2, RNF123, LIPG, SLC2A9, FBXW11, PDE1B, ADAMTS7, HRAS, GNB2, FBXO42, PBRM1, WDR82, GLI3, SZRD1, DYRK1A, SLC15A3,
EDF1, KHSRP, ATP2B4, SRPRA, GM2A, BRPF1, PLEKHJ1, TACR3, CAPG, CTNNBIP1, DPP3, TNFAIP1, UBE2Q1, NIPBL, IPO5, MYL10, SLC25A15, PARP8, NOC2L, RPS28, URB2, LTA, SPRR3, PBX2P1, RAB3D,
TAF10, MTOR, FUZ, NCSTN, MAPK14, MFNG, PLAA, CSRP1, CUTA, GRIA2, FURIN, BYSL, E2F4, HLA-B, EHMT2, CEACAM6, GATAD2A, MEX3D, HPD, ATP2C1, THEMIS2, CAPN1, S1PR2, ADIPOR2, FAF2,
ZBTB7B, ITGB1BP2, DHX30, HLA-DQA1, GCLM, RFX1, KPNA3, SNAPC4, MYL7, BMP7, FHL3, SLC9D1, SSUH2, GPR37L1, CD27, DHX32, TAC3, GYS1, DPM2, ARF1, KPNA4, RPL29, CDV3, IGFALS, UPF1,
PIEZO1, RPS6KA4, TRIP11, DNAAF5, FTSJ1, DRC11, TCF3, KCNC2, SLC6A13, ATF7IP, EIF4H, PBX3, NFYA, EIF4G3, NUDT7, RPL22, TATDN2, KDM5B, POU2AF1, ZNF335, DBN1, TBC1D22B, CLCN1, SLC7A5, B4GALT3

Decreased expression (261):
NFYC, HOXC6, PPCS, LACTB2, CLGN, PCSK5, RAE1, ANXA9, CNTN1, GPR19, LIMK2, MKKS, DPEP3, CILK1, ZNF268, HESX1, P3H4, DDIT3, BDNF, TRAPPC13, NUP93, LSM6, MFSD11, WDTC1, VSIG10,
PPIC, TMEM184C, SSPN, GLOD4, PGRMC1, SMIM14, LSAMP, GNPTAB, FAM186A, MT1F, PLSCR2, TERF1, CFH, ANAPC10, ZNF654, PLAGL1, TWIST1, LPAR1, LAPTM4A, MEAF6, RTL8A, GINS1, KLHL29, GAS1, RARRES1,
CDH10, ERGIC2, FRK, TSN, TFAP2C, MAP9, DECR1, KRABD4, RTCB, H2AC25, MRS2, EYA1, ZBTB24, PRPS1L1, RNFT2, GTF2E1, RBX1, CFD, EXOSC9, TSNAX, LAGE3, KCNK1, ZNF226, STAMBP, CTSF,
GRM7, GTPBP8, FGF20, SPTLC3, CSAD, NFIB, ZBTB20, TMEM134, RBMX2, MAP3K3, NOAZFP, SEZ6L2, FAABTP, KLHL28, PCMTD2, NUDT6, MT1HL1, C1D, ZNF3, SMARCD3, SLC35A5, MID1IP1, DNAL4, POLR2H, NME1,
PMCH, MT1M, ANK3, SRD5A3, NDUFC1, ATXN7L1, TMX4, TMCO1, L2HGDH, ERVMER34-1, SIRPG, PBLD, CBY1, TAF2, FCF1, GLB1, CRIPT, OPRPN, RAB8B, RAB40B, PDHX, GMFG, SKIC8, RPGRIP1, GTF2H2B,
GRIK2, CDKN3, MT1H, PRPH2, GPRASP3, ASPHD1, CIRBP, MOCS2, DNPEP, NPY6RP, PPT1, CCL8, HSPBAP1, STAT4, MMP27, TBC1D8, CFAP69, TYW2, SLC35E3, TRMT61B, CLEC2D, ZNF440, NCALD, SLC25A16, PTGS2,
ATXN3, FRG1, TMEM14A, IL15, MAB21L1, MT1G, HPF1, MID1, EFNA5, SREBF1, ADGRG2, ZBTB44, ESF1, PDSS2, BBS4, HSD17B11, ABCA5, POGLUT1, ZFAND6, ATP6V0B, GPR137B, MAGOHB, SNRPN, STMN1, SGCE,
ZNF701, CERS6, NDUFB5, NSL1, MT1E, BBS10, ASB8, MBTD1, DYNC2LI1, EXT1, CEP70, PKDREJ, RIMS2, CYP2U1, ORMDL2, USP46, EPO, C1GALT1C1, SEC14L1P1, CTSA, LYRM9, ANXA13, ZNF350, LAMTOR3, HOXD3,
DCAF7, CYBC1, FGF13, YIPF4, PTBP2, CLCN5, RNF13, RWDD2B, C17orf75, MAGEA1, ZNF212, PRPS2, MYCN, ARL4A, NAP1L1, PRR15L, RAD54B, PCLO, RLN1, ACTR10, SMS, STXBP5L, PAK1IP1, GABRA2, SERPINA5,
AHI1, GRIA3, THAP7, FKBP4, EFCAB11, HOXC4, LIPT1, APH1B, KANSL2, NBEA, CXADR, C1orf50, FBXW4P1, LAMB4, SHOX2, POLR1B, LINC00667, TMEM165, SDC3, NUP43, HILPDA, NUP85, TUSC3, TMOD2, CBR4,
COA1, TRIT1, ERH, HOOK1, PCNA, SMAD3, ATG3, BLVRA, CHEK2, KRIT1, ZNF223

Set: BRD-K83013052
